scoulerine-1742
Homo sapiens, Harmonizome dataset CMAP Signatures of Differentially Expressed Genes for Small Molecules

Set type: small molecule perturbation
Association: gene-small molecule associations by differential expression of gene following small molecule perturbation
Measurement: gene expression by microarray

Increased expression (98):
ARHGAP25, SLC16A10, DUS2, PHTF1, CTRC, KCNMB1, CR1, SIRT6, PBXIP1, NF1, OGFRL1, KIAA0753, CACNG4, HOMER1, LINC00312, ERN2, NR4A3, NFKB2, BCL2L14, PALM, SYDE1, ZNF609, THBS1, MARK4, CDK13,
FAM13A, RPL23AP32, SLC2A3, SDC2, PTPN22, IL1R1, ARL4C, GK, ABHD3, SH2D2A, ADCY9, PIAS4, EXOC7, ARHGEF16, FTH1, ZBED1, PCGF2, KLHL18, ALDOB, QPCT, HNF1B, TCAF1, CRAT, RORC, ZFYVE9,
TMEM127, IL24, DOCK4, RPS4Y1, FASTK, PLCB1, OLR1, FAM149B1, ZNF292, NR4A2, CD86, RAB31, PHLDA1, KYNU, ZBTB40, TCF3, CNTNAP1, WDR13, LRRC40, CETN1, TNFRSF21, PRIM2, ATP6V1A, TDRD3, CSF1R,
GABARAPL1, USP34, PKD2L1, METTL13, GRK6, BCLAF1, HRH1, EFR3B, HP1BP3, ARMC8, CDC42, SMOX, PECAM1, MRNIP, TCTN1, GRIA4, MALT1, UCHL1, NIPAL2, SRD5A1, TRADD, CCHCR1, ANXA2P2

Decreased expression (100):
GPR27, HAUS7, RAB3IL1, SAC3D1, JADE1, AVEN, TGM5, RABEPK, PLA2G4A, IFRD2, ATXN2, NRGN, BATF3, C1QTNF1, UBE2G2, NOL6, POLR1G, CDKN2D, CHMP1A, C11orf68, ARMCX5, MRPS34, CDHR2, SH3GL1, SLC39A14,
EXOSC5, CRADD, FKBP9, PHLDA2, FAM174C, NAA10, SLC22A14, UTP6, BYSL, REPIN1, ZCCHC8, CYCS, DMBT1, GLRX5, ROBO4, EVL, TSEN2, PLIN3, ACP6, CCP110, AZU1, IGLL3P, CHAC1, ARHGEF10L, PIK3R2,
ENDOG, MED22, TGFBRAP1, AHSA1, LY75, MYC, PRMT5, SLC2A4RG, LMAN2L, RUVBL2, CFAP298, SNX17, PIM2, KBTBD11, CAPN15, STRA13, C8orf33, UBIAD1, NME3, ALG3, MLYCD, POLR3E, RLIG1, PTGER2, IGSF6,
DDX54, CTNNAL1, CSTF3, UBE2NL, IPO4, RRS1, RUVBL1, RIC8A, CFL1, ORM1, TMEM115, CORO7, PIP4K2C, RRP7A, LAMP5, KLF13, MSL2, ZNF350, MCAT, FCHO1, ZNF189, RPL26L1, TOE1, MINDY1, CNPY3
